Organism: Homo sapiens
Source: Harmonizome dataset LINCS L1000 CMAP Signatures of Differentially Expressed Genes for Small Molecules
Set type: small molecule perturbation
Association: gene-small molecule associations by differential expression of gene following small molecule perturbation
Measurement: gene expression by L1000 assay

Increased expression (19):
HP, SEL1L3, MCL1, SPRR1A, IGL, TCN1, HOOK2, SERPINB1, 1060P11.3, ADGRE5, TMEM131L, IER3, TFF3, S100P, SPRR3, PI3, TFF1, DUSP4, COL1A1

Decreased expression (17):
- CCN3 (cellular communication network factor 3)
- CRYAB (crystallin alpha B)
- CYP4B1 (cytochrome P450 family 4 subfamily B member 1)
- EFEMP1 (EGF-like fibulin extracellular matrix protein 1)
- GNG11 (G protein subunit gamma 11)
- GTPBP8 (GTP binding protein 8)
- HMGN3 (high mobility group nucleosomal binding domain 3)
- LYPLA1 (lysophospholipase 1)
- MATN2 (matrilin 2)
- NRCAM (neuronal cell adhesion molecule)
- NRIP1 (nuclear receptor interacting protein 1)
- PIK3R1 (phosphoinositide-3-kinase regulatory subunit 1)
- POLR2K (RNA polymerase II, I and III subunit K)
- REEP5 (receptor accessory protein 5)
- TPR (translocated promoter region, nuclear basket protein)
- TUSC3 (tumor suppressor candidate 3)
- VTCN1 (V-set domain containing T cell activation inhibitor 1)

Gene list: BRD-K12539581_Nocodazole_MCF7_6.0_h_10.0_um
